Gene list: GSE57871 1 V 9 VORINOSTAT HUMAN (part 1 of 2)
Species: Homo sapiens
Database: Enrichr library RummaGEO DrugPerturbations 2025
Study: GSE57871
Set type: genes differentially expressed after treatment with a drug or compound
Resource: https://rummageo.com/

Up-regulated or higher (1585):
AAK1, ABAT, ABCA3, ABCA5, ABCD1, ABHD2, ABI2, ABLIM3, ABRAXAS1, ABTB2, ABTB3, ACAA2, ACACB, ACAP3, ACBD4, ACHE, ACOT11, ACOT7, ACOX2, ACSF2, ACSL1, ACSL3, ACSL5, ACSS2, ACTG1,
ACTMAP, ADAM19, ADARB1, ADAT1, ADCK2, ADCK5, ADD3, ADGRA2, ADGRB2, ADGRE5, AFAP1, AFF1, AFG2A, AGFG1, AGFG2, AGTPBP1, AIDA, AK7, AKAP13, AKIRIN2, AKR1D1, AKR1E2, AKR7A2, AKT3, ALDH4A1,
ALDH6A1, ALDOC, ALMS1, AMN1, AMOT, AMZ2, ANAPC4, ANGPTL4, ANKFY1, ANKRD12, ANKRD22, ANKRD27, ANKRD35, ANKRD40, ANKS6, ANO10, ANXA6, ANXA9, AOC1, AP1B1, AP1G1, AP2A1, AP3D1, APBB1, APH1B,
APLP1, APLP2, APOBEC3B, AQP3, ARAP3, AREG, ARF3, ARFGAP3, ARG2, ARHGAP19, ARHGAP26, ARHGAP35, ARHGAP44, ARHGAP9, ARHGEF10, ARHGEF18, ARHGEF4, ARHGEF40, ARHGEF6, ARID3A, ARL15, ARL3, ARL6IP6, ARMC9, ARMH4,
ARPIN-AP3S2, ARRDC1, ASAP3, ASB2, ASCC2, ASF1A, ASF1B, ASMTL, ASPHD2, ATAD2, ATG4A, ATG4D, ATOSB, ATP11A, ATP13A3, ATP1A3, ATP1B1, ATP1B2, ATP2A3, ATP2C2, ATP6V1C1, ATP6V1E1, ATP7B, ATP8A1, ATP8B2,
ATP8B3, ATRAID, AUH, AURKA, AXL, B3GALT1, B3GNT6, B4GALT1, B4GALT6, BAHCC1, BAIAP2L1, BAIAP3, BBS2, BBS9, BCKDHA, BCKDK, BCL2L12, BCL9, BICDL1, BIN1, BIN3, BLVRA, BLVRB, BMAL1, BMERB1,
BMF, BMP6, BMP8A, BMP8B, BMX, BNIP3L, BOC, BPHL, BRCA1, BRD3OS, BRSK2, BSPRY, BTBD2, BTG1, BUB1, C12orf75, C14orf119, C17orf75, C1orf21, C1orf210, C1QL1, C21orf58, C22orf23, C2CD2L, C2CD4C,
C2orf68, C2orf81, C9orf40, CA2, CAB39, CABIN1, CACHD1, CACNA1G, CACNA1H, CACNA2D2, CADM4, CALB2, CALHM3, CALU, CAMSAP3, CAPN5, CARD10, CARD19, CARHSP1, CARMIL1, CARMIL2, CASP8AP2, CASTOR2, CASZ1, CBL,
CBR3, CBR4, CBX1, CCDC124, CCDC177, CCDC186, CCDC24, CCDC33, CCDC40, CCDC69, CCDC71, CCDC80, CCDC82, CCDC85C, CCDC88A, CCDC9, CCM2, CCM2L, CCNB3, CCND3, CCNG2, CCNI, CCNYL1, CCP110, CD2AP,
CD47, CD79B, CD82, CD9, CDC40, CDC42BPG, CDC6, CDCA5, CDH15, CDH5, CDK19, CDK20, CDK5, CDK5R2, CDKL2, CDKN1C, CDKN2D, CDON, CDR2L, CDS2, CEBPB, CECR2, CELSR2, CEND1, CENPE,
CENPS-CORT, CEP131, CEP295, CEP55, CEP57L1, CEP72, CEP89, CERK, CERS6, CFAP119, CFAP161, CFAP20DC, CFAP43, CFAP74, CFAP77, CFH, CHAD, CHAF1A, CHMP5, CHRM4, CHST11, CHTF18, CHUK, CIAPIN1, CIBAR2,
CILP2, CITED1, CITED4, CKB, CLASP1, CLBA1, CLCN5, CLCN7, CLDN20, CLDN4, CLDN7, CLEC16A, CLIC3, CLIC4, CLIP2, CLSPN, CLSTN3, CLTCL1, CLTRN, CNKSR3, CNNM2, CNRIP1, CNTN1, CNTNAP2, COASY,
COG2, COL1A1, COL5A3, CORO1A, CORO1C, CORO2A, CPM, CPNE4, CPT1A, CPT1C, CPT2, CRABP2, CRAT, CREB3L2, CREB3L4, CRELD1, CRIP2, CRIPT, CRISPLD2, CRK, CRLF1, CRLF3, CRYBG1, CRYBG2, CRYL1,
CRYM, CSKMT, CSPG4, CTDSP2, CTIF, CTSB, CTSH, CTSV, CTXN1, CUL7, CUL9, CXADR, CXXC1, CXXC5, CYB5A, CYB5R4, CYP26B1, CYP27B1, CYP2R1, CYP2U1, CYP4F22, CYP51A1, CYSRT1, DAAM1, DACT3,
DAD1, DAW1, DBF4B, DBN1, DBNDD1, DCAF7, DCLK1, DCP2, DCPH1, DCTN3, DDAH2, DDIT4, DDIT4L, DDX24, DENND3, DENND4A, DEPTOR, DESI2, DGAT1, DGCR2, DGKD, DGKQ, DHCR24, DHDDS, DHDH,
DHRS2, DHTKD1, DIAPH3, DIPK1A, DIPK1B, DIRAS1, DISP2, DIXDC1, DKK1, DLGAP4, DLGAP5, DLL4, DLX4, DMAC2, DMPK, DMWD, DMXL2, DNAAF11, DNAJC1, DNAJC5B, DNM1, DNM3, DOCK4, DPF1, DPF3,
DPP4, DPY19L1, DPYSL2, DPYSL5, DRC10, DRD1, DUSP19, DUSP6, DVL1, DYNLT2B, DYRK3, E2F1, E2F2, E2F8, EAF1, EBAG9, EBF2, ECE1, EDA, EFCAB14, EFHC1, EFNA3, EFNA4, EFR3B, EGLN3,
EGR1, EHBP1L1, EIF4E3, EIF5A2, ELF3, ELL2, ELOVL3, ELOVL5, ELP4, EME1, EML2, EML4, ENKD1, ENO2, ENOX1, ENPP1, ENPP4, ENTPD2, ENTPD4, ENTPD6, EPAS1, EPB41, EPB41L1, EPB41L2, EPB41L5,
EPG5, EPHA1, EPHA8, EPHB2, EPHB3, EPHB6, EPN2, EPOR, EPPK1, EPS8L1, ERCC1, ERMP1, ERN1, ERO1B, ESAM, ESPN, ESRP1, ETNK2, ETV4, ETV5, EVI5L, EXOC1, EXT1, EZR, F2R,
F8A1, FA2H, FAM111B, FAM117B, FAM120B, FAM131C, FAM149B1, FAM167A, FAM168A, FAM171A2, FAM219A, FAM220A, FAM222A, FAM234B, FAM3C, FAM89B, FAM8A1, FAM91A1, FANK1, FAT4, FBH1, FBLN1, FBXL16, FBXL18, FBXL2,
FBXO16, FBXO36, FBXW8, FCHO1, FCHSD1, FGFR2, FGFR3, FHDC1, FHIP1A, FIBCD1, FIG4, FKBP1A, FMNL3, FN1, FNBP1, FNDC10, FOS, FOXK2, FOXO4, FOXO6, FPGT, FRMD6, FSCN1, FST, FUBP3,
FUCA1, FUT8, FYN, FZR1, GABARAPL2, GABRD, GABRQ, GAK, GALM, GALNT10, GALNT12, GALNT2, GALNT6, GAS6, GATAD1, GATAD2B, GBP2, GCA, GCHFR, GDAP1, GDF11, GDF15, GDPD5, GFPT1, GFY,
GGA1, GGT7, GHDC, GIGYF2, GIT1, GJA1, GJA3, GKAP1, GLDC, GLG1, GLI1, GLIS1, GLRX, GLYAT, GM2A, GMNN, GMPR, GNAI2, GNAZ, GNG4, GNG7, GOLGA7B, GOLGA8B, GOLM2, GPC4,
GPD1L, GPR153, GPR155, GPR162, GPR173, GPRIN1, GPS2, GPSM2, GPT2, GRB14, GRB2, GRIPAP1, GRK5, GSE1, GSN, GSTM2, GTF2H5, GXYLT2, H1-0, H1-10, H2AX, HACE1, HAGH, HAPLN3, HCFC2,
HCN2, HDAC1, HDAC11, HDAC5, HDGFL2, HEBP1, HECTD4, HERC1, HERC2, HERC3, HES2, HEXIM2, HID1, HIP1, HIPK1, HIVEP3, HLA-DMA, HLTF, HMG20B, HMGA1, HOMER2, HOXA4, HOXB13, HOXC10, HOXD11,
HPCAL1, HPCAL4, HPS3, HS1BP3, HS2ST1, HSD17B4, HSD17B7, HSDL1, HSP90AA1, HSP90B1, HSPA12A, HYCC2, HYKK, IARS2, ID1, ID2, IER2, IER3, IFI6, IFIT1, IFT22, IFT25, IFT27, IFT38, IFT43,
IFT52, IFT56, IFT70B, IFT80, IFT88, IGBP1, IGF1R, IGF2R, IGFBP5, IGSF3, IGSF8, IGSF9, IL17RD, IL23A, IL34, ILK, IMPA2, INAFM1, INCENP, ING1, INPP5F, INTS1, IPO13, IQGAP2, IQSEC2,
IRF2BPL, IRF6, ISCA2, ISG15, ITGA2, ITGA3, ITGA6, ITGA7, ITGB4, ITM2C, ITPKA, ITPR2, ITPR3, JAK3, JARID2, KANK2, KAT2B, KATNAL1, KAZN, KCNAB2, KCNC4, KCNF1, KCNH2, KCNH8, KCNJ10,
KCNJ12, KCNK3, KCNMB4, KCTD17, KDM1B, KDM4B, KDM5C, KHDRBS3, KHK, KIAA0040, KIAA0513, KIAA2013, KICS2, KIF12, KIF13B, KIF1B, KIF20B, KIF21B, KIF2A, KIF3C, KIF5A, KIF5C, KIFC2, KLC3, KLF12,
KLF9, KLHDC10, KLHDC2, KLHL32, KLHL5, KLLN, KLRG2, KNDC1, KREMEN1, KREMEN2, KRT1, KRT19, KRT8, KSR2, L1CAM, L2HGDH, LAMP2, LAMP3, LARGE1, LARP6, LGALS1, LGMN, LGR4, LHX4, LIFR,
LIN7A, LIPG, LMLN, LMNA, LMTK2, LMTK3, LONP1, LOXL2, LPCAT2, LRIG1, LRP10, LRP11, LRRC1, LRRC10B, LRRC15, LRRC20, LRRC42, LRRC45, LRRC49, LRRC75A, LTBP1, LYPD5, LYPD6, LYPLA2, LYST,
LZTS3, MAD2L2, MADD, MAFA, MAFG, MAGEF1, MAGI3, MAGT1, MAL2, MAML3, MAN1A1, MAN1B1, MAN1C1, MAOB, MAP1LC3B, MAP2K1, MAP2K5, MAP3K10, MAPK3, MAPK8IP1, MAPK8IP2, MAPK8IP3, MAPKBP1, MAPRE1, MAPRE2,
MAPRE3, MAPT, MARCHF10, MARK4, MAST4, MATCAP1, MATCAP2, MBD5, MBOAT2, MBOAT7, MC1R, MCAM, MCC, MCU, MEAK7, MED14, MEGF9, MEIS3, MEOX1, MESD, METAP1, METAP2, METRN, METTL9, MFGE8,
MFSD11, MGAT4A, MIB1, MICALL1, MICU1, MIDN, MINPP1, MISP3, MLF1, MLLT1, MLLT3, MMD, MMP15, MMS22L, MOB3B, MORF4L1, MORN2, MOSPD1, MPP2, MPP3, MPV17, MRC2, MRI1, MRPS23, MSH2,
MSH5, MSRB1, MSRB2, MSX1, MT1X, MT2A, MTF2, MTFR1L, MTRES1, MTSS1, MUC3B, MUSK, MVB12A, MXI1, MXRA7, MYBL1, MYEOV, MYH10, MYH14, MYL12A, MYLK, MYO6, MYO9B, MYORG, MYRF,
N4BP3, NAB2, NAPG, NAT16, NATD1, NBEA, NBEAL1, NCAM1, NCAPD3, NCAPG2, NCKIPSD, NCMAP, NDNF, NDRG1, NDRG3, NDRG4, NEDD4L, NEK1, NEO1, NES, NEURL1B, NF1, NGFR, NHLRC2, NICN1,
NIN, NKD2, NLGN2, NLRP5, NME7, NME9, NOL4L, NOMO1, NOMO2, NOMO3, NOTUM, NOVA2, NPC2, NPHP1, NPHP4, NPTN, NPTXR, NQO2, NR6A1, NRAS, NRGN, NRM, NRN1L, NSUN6, NT5E,
NT5M, NTAQ1, NTN1, NUAK1, NUCB1, NUCB2, NUDCD3, NUDT18, NUDT6, NUMB, NUP50, NXN, NXPE3, NXPH4, OAF, OASL, OAT, OAZ2, OBSL1, OCEL1, ODF2, ODF2L, OGDH, OGDHL, OLFML2A,
ONECUT2, OPTN, OR51B4, OR51B5, ORAI1, ORAI2, OS9, OSBP2, OSBPL2, OSTF1, OSTM1, OTOF, OTULINL, OXLD1, P2RY2, PABIR2, PACS1, PACSIN2, PADI3, PAG1, PAIP2B, PAK4, PALM, PALM3, PAPSS1,
PAQR4, PAQR5, PARM1, PARN, PARP16, PBX3, PCBP2, PCDH1, PCNX1, PCYOX1L, PDE2A, PDE6D, PDE7A, PDIA4, PDK2, PDK3, PDK4, PDLIM3, PDXP, PDZD7, PEAK1, PECR, PEG10, PELI2, PEX12,
PFKFB4, PGM2L1, PHC2, PHF12, PHF6, PHOSPHO1, PHYHIPL, PI4K2A, PI4KA, PIAS1, PIERCE1, PIGF, PIGV, PIK3C2B, PIK3R3, PINK1, PIP4K2A, PIP4P2, PITPNC1, PITPNM1, PIWIL2, PJA2, PLAT, PLCD1, PLEC,
PLEK2, PLEKHD1, PLEKHG2, PLEKHG5, PLEKHG6, PLEKHH2, PLPPR2, PLS1, PLTP, PLXNA3, PMEL, PMEPA1, PNPLA2, POLK, POLR2H, POMT2, PPA2, PPFIA1, PPFIA3, PPL, PPM1H, PPM1J, PPM1K, PPM1L, PPM1N,
PPP1R10, PPP1R14C, PPP2R2C, PPP2R5A, PPP2R5C, PPP3CB, PPP4R2, PRADC1, PRAF2, PRAG1, PRAME, PRDM16, PREX1, PRIM1, PRIM2, PRKAR2B, PRKCA, PRKCE, PRKCG, PRKCH, PRKD2, PROSER1, PRPF4, PRPH2, PRR11,
PRR15, PRR36, PRSS12, PRSS8, PSD2, PSD3, PSIP1, PSMB9, PTCD2, PTH2, PTK2B, PTK7, PTMA, PTMS, PTPN13, PTPRS, PTPRU, PXDN, PXMP4, R3HDM1, R3HDM4, RAB1A, RAB23, RAB26, RAB31,
RAB36, RAB37, RAB3A, RAB3D, RAB3IP, RAB40B, RAB5C, RAB6B, RABEP1, RABL6, RAC2, RAD17, RAD23A, RAD23B, RAD54L, RADX, RAET1G, RALB, RALGAPA2, RALGPS1, RAP1GAP, RAPGEF2, RARA, RASA3, RASA4,
RASAL1, RASGRP2, RASSF2, RASSF4, RASSF8, RB1CC1, RBKS, RBM20, RBPJ, RBPMS2, RCAN1, RCAN2, RDX, RECQL4, REEP1, REEP2, REEP6, RELL2, REPS2, RFC5, RFLNB, RFX2, RFX3, RGMA, RGS17,
RHBDD1, RHBDL3, RHEBL1, RHOF, RHOT1, RHOU, RIC1, RIMS3, RIOK3, RMDN1, RMI2, RNASEH2A, RND2, RNF11, RNF128, RNF187, RNF215, RNF216, RNF223, RNF24, RNF26, RNF38, RNF4, RPS24, RPS6KC1,
RRAGD, RSPH3, RTBDN, RTF1, RTN2, RTN3, RTN4R, RTN4RL2, RTTN, RUMY1, RUMY2, RUMY4, RUNDC3A, S100A14, S1PR5, SAMD1, SAMD4B, SAMHD1, SASH1, SBF1, SBF2, SBK1, SBNO1, SCAMP5, SCAP,
SCAPER, SCG2, SCGB1D1, SCML1, SCN4A, SCN9A, SCPEP1, SCRN3, SDC3, SDR16C5, SEC22B, SEC22C, SEC61A2, SECISBP2, SELENOO, SELENOP, SEMA3B, SEMA3F, SEMA4D, SEMA4F, SEMA4G, SEMA6A, SEMA6B, SEPTIN3, SEPTIN4,
SEPTIN6, SEPTIN9, SERINC2, SERPINB4, SERPINB9, SERPINI1, SESN3, SETD3, SEZ6L2, SFR1, SFXN3, SGO1, SGSM2, SGTB, SH2B3, SH2D3C, SH3BGRL3, SH3BP1, SH3GLB2, SH3PXD2A, SH3PXD2B, SHB, SHC1, SHF, SHFL,
SHKBP1, SHROOM2, SHTN1, SIN3A, SIPA1, SKAP2, SLC16A3, SLC19A1, SLC22A31, SLC25A10, SLC25A23, SLC25A4, SLC26A5, SLC27A1, SLC2A13, SLC30A3, SLC30A4, SLC30A9, SLC33A1, SLC36A1, SLC37A4, SLC38A1, SLC38A10, SLC44A1, SLC45A1,
SLC46A3, SLC4A8, SLC60A2, SLC67A1, SLC7A8, SLC8A2, SLC9A1, SLF2, SMAP2, SMARCA1, SMIM10L2B, SMIM14, SMIM29, SMYD1, SNAI2, SNAI3, SNAP29, SNCG, SNPH, SNTA1, SNX1, SNX25, SNX29, SNX30, SOAT1,
SOCS4, SORBS1, SORL1, SORT1, SOWAHB, SP4, SPAG9, SPAM1, SPATA17, SPATA7, SPECC1, SPG7, SPICE1, SPINK2, SPIRE2, SPNS2, SPRED2, SPSB3, SPTB, SPTLC2, SPTSSB, SRCIN1, SRD5A1, SREBF1, SREBF2,
SRGAP2, SRP54, SRPK2, SRR, SSBP2, SSBP3, SSH2, SSTR5, ST14, ST3GAL2, ST3GAL5, ST6GALNAC3, STARD10, STARD4, STAT3, STAT4, STAU2, STC1, STIM1, STK17B, STK24, STK32C, STMN4, STN1, STOX1,
STRBP, STRIP2, STUB1, STX7, STXBP1, STYX, STYXL1, SUN1, SUN2, SUSD3, SYN2, SYNE3, SYNGAP1, SYNGR3, SYNJ2, SYNRG, SYP, SYT12, SYT5, SYT7, TAC4, TACC1, TAF12, TAF6, TANC2,
TANGO2, TARS2, TBC1D1, TBC1D10A, TBC1D16, TBC1D19, TBC1D22B, TBC1D2B, TBC1D7, TBCEL, TC2N, TCEANC2, TCF7, TCF7L1, TCN1, TCP11L2, TCTN2, TDG, TDRKH, TECPR1, TEX19, TFDP2, TFEB, TGFB1, TGM2,
THAP10, THEM5, THEM6, THNSL1, THRA, TIAM1, TIAM2, TIMM23B, TIMMDC1, TINAGL1, TIPE1, TJP3, TLCD4, TLE5, TLN2, TM2D3, TM7SF2, TMC6, TMC8, TMCC2, TMCC3, TMCO6, TMEM107, TMEM120B, TMEM125,
TMEM151A, TMEM158, TMEM187, TMEM221, TMEM245, TMEM50A, TMEM59L, TMEM63B, TMEM63C, TMEM65, TMEM67, TMEM9, TMEM92, TMOD2, TMSB15B, TMT1B, TNFRSF11A, TNFRSF19, TNFRSF1B, TNFRSF6B, TNFSF9, TNIK, TNKS, TNNI3, TNRC6B,
TNS1, TNS4, TOX2, TP53BP1, TP53I11, TP53INP1, TP53INP2, TPMT, TPPP, TRAPPC2, TRAPPC6B, TRIM36, TRIM6-TRIM34, TRIM66, TRIM9, TRIQK, TRMT112, TRMT1L, TRNP1, TRPM4, TRPM5, TSC22D1, TSPAN13, TSPAN15, TSPAN7,
TSPAN9, TTBK2, TTC21A, TTC5, TTC7A, TTLL6, TTYH3, TUBA1A, TUBB4A, TUBG2, TWSG1, TXNDC9, UACA, UBAC1, UBASH3B, UBE2L6, UBE3C, UBE4A, UBL3, UBLCP1, UBR1, UBR5, UGGT1, UGT8, ULBP2,
UNC119, UNC45A, UNC5A, UROS, USP22, USP39, UVSSA, VANGL2, VAPA, VASH1, VDAC1, VGF, VIM, VMP1, VPS11, VPS13A, VPS13D, VPS39, VWA3B, VWA5B2, WASF1, WASF2, WBP2, WDR19, WDR31,
WDR44, WDR47, WDR54, WDR7, WDR76, WDTC1, WFS1, WIPI1, WNT16, WNT9A, WWC1, XIRP1, XPNPEP3, XPR1, XTBD1, YEATS4, YIF1B, YIPF1, YPEL3, YPEL5, YWHAH, YWHAZ, ZBTB7B, ZBTB8B, ZC3H10,
ZCCHC12, ZCCHC24, ZDHHC12, ZDHHC24, ZDHHC3, ZDHHC8, ZER1, ZFAND6, ZFP36, ZFYVE28, ZGPAT, ZHX1, ZKSCAN2, ZMIZ1, ZMIZ2, ZNF148, ZNF185, ZNF197, ZNF213, ZNF260, ZNF277, ZNF318, ZNF365, ZNF367, ZNF385A,
ZNF446, ZNF473, ZNF516, ZNF775, ZNF821, ZNF827, ZNRF1, ZSWIM5, ZYG11B, ZZEF1

Down-regulated or lower (1680):
E2F4, GALNT1, RBX1, PDRG1, TENT4A, WDR13, COA4, TRIP6, CUEDC1, TXN2, BRIX1, DNAJC8, NHP2, OXA1L, ATL3, CCT4, ZDHHC2, RBM28, EIF2AK2, SETDB1, REPIN1, SLC61A1, HSPD1, MFAP3, RNASEH1,
SLC16A9, ARL6IP4, UAP1, PDCD6IP, RPP25L, KRTCAP2, PDXDC1, RPUSD4, CIRBP, DIAPH1, KPNA5, AGPAT5, VRK2, CENPV, EXOSC7, VPS33A, LARGE2, SMARCAD1, YBX3, NUP160, SYNCRIP, PRMT3, SLC39A6, ANKRD46, ANKRD44
